# Lapatinib ditosylate_BT-474

Organism: Homo sapiens
Source: Harmonizome dataset Tahoe Therapeutics Tahoe 100M Perturbation Atlas
Set type: drug perturbation
Association: gene-drug perturbation associations by differential expression of gene following drug perturbation
Measurement: gene expression by RNA-seq

Lapatinib ditosylate perturbation in BT-474 cell line (Tahoe Therapeutics)

Increased expression (100):
RPL23, RPL19, TENM2, GAPDH, RPS3, PBX1, VMP1, IFI6, FBXL20, PTMA, NAALADL2, MT2A, PAWR, VCL, ATP8B1, TPT1, ENAH, AKAP9, RPS29, FOXO3, ZFP36L1, SAMD12, MYH9, RPL35A, SYNE2,
MCL1, RPL37A, PRLR, LOC102724023, NUPR1, BCAS3, HLA-B, ACTG1, PGM2L1, NEBL, GRB7, KIAA1217, ZBTB20, PDLIM5, LUC7L3, B2M, PTPRK, RPS12, ARIH1, RPS8, CSNK1A1, UNC13B, MYL6, FGF13, ALCAM,
FOXN3, RPL26, RPL12, HLA-C, RABGEF1, NDUFAF6, RAD51B, ESRRG, RPL37, FTL, SLFN5, ZKSCAN1, UQCRB, RPS19, RPS6KA5, MLLT6, RPL9, VEGFA, RPL13A, RPS27A, VTCN1, STAT1, MUC6, CCDC6, RPS13,
WSB1, ACTN4, RAB7A, HNRNPA2B1, INTS6, RPS27, HMGB2, VAV3, RBM47, RPL36, ZSWIM6, RPS2, CBFA2T2, RPS6, CEP250, RPL7A, ARID4A, ARL6IP1, ANKRD12, RPS17, KMT2E, MIEN1, RPL11, SP100, SET

Decreased expression (100):
- ASPH (aspartate beta-hydroxylase)
- THSD4 (thrombospondin type 1 domain containing 4)
- ZMYND8 (zinc finger MYND-type containing 8)
- ABCC3 (ATP binding cassette subfamily C member 3)
- ACACA (acetyl-CoA carboxylase alpha)
- CATSPERB (catsper channel auxiliary subunit beta)
- CCND1 (cyclin D1)
- HSPA5 (heat shock protein family A (Hsp70) member 5)
- ANKRD36C (ankyrin repeat domain 36C)
- SMYD3 (SET and MYND domain containing 3)
- RARRES1 (retinoic acid receptor responder 1)
- CLTC (clathrin heavy chain)
- CEMIP (cell migration inducing hyaluronidase 1)
- BZW1 (basic leucine zipper and W2 domains 1)
- OSMR (oncostatin M receptor)
- ITGA3 (integrin subunit alpha 3)
- ST3GAL1 (ST3 beta-galactoside alpha-2,3-sialyltransferase 1)
- MYOF (myoferlin)
- YWHAZ (tyrosine 3-monooxygenase/tryptophan 5-monooxygenase activation protein zeta)
- TRIO (trio Rho guanine nucleotide exchange factor)
- FNDC3B (fibronectin type III domain containing 3B)
- TNIK (TRAF2 and NCK interacting kinase)
- RPS6KA3 (ribosomal protein S6 kinase A3)
- ITGB6 (integrin subunit beta 6)
- ITGA2 (integrin subunit alpha 2)
- TMSB4X (thymosin beta 4 X-linked)
- SRCIN1 (SRC kinase signaling inhibitor 1)
- NF1 (neurofibromin 1)
- ASCC3 (activating signal cointegrator 1 complex subunit 3)
- AHNAK (AHNAK nucleoprotein)
- IL1RAPL2 (interleukin 1 receptor accessory protein like 2)
- CALM1 (calmodulin 1)
- ANXA2 (annexin A2)
- ZFAND3 (zinc finger AN1-type containing 3)
- AGO2 (argonaute RISC catalytic component 2)
- RIMS2 (regulating synaptic membrane exocytosis 2)
- ERO1A (endoplasmic reticulum oxidoreductase 1 alpha)
- CYP1B1 (cytochrome P450 family 1 subfamily B member 1)
- RESF1 (retroelement silencing factor 1)
- MYO6 (myosin VI)
- GMDS (GDP-mannose 4,6-dehydratase)
- PTK2 (protein tyrosine kinase 2)
- IGFBP5 (insulin like growth factor binding protein 5)
- LIMCH1 (LIM and calponin homology domains 1)
- LMAN1 (lectin, mannose binding 1)
- TMEM45B (transmembrane protein 45B)
- RICTOR (RPTOR independent companion of MTOR complex 2)
- GDPD1 (glycerophosphodiester phosphodiesterase domain containing 1)
- GPRC5A (G protein-coupled receptor class C group 5 member A)
- ZC3H11A (zinc finger CCCH-type containing 11A)
- DSG2 (desmoglein 2)
- SBF2 (SET binding factor 2)
- HSP90AA1 (heat shock protein 90 alpha family class A member 1)
- DDX5 (DEAD-box helicase 5)
- UGCG (UDP-glucose ceramide glucosyltransferase)
- TMEM123 (transmembrane protein 123)
- PIK3R3 (phosphoinositide-3-kinase regulatory subunit 3)
- MYO5B (myosin VB)
- MDM2 (MDM2 proto-oncogene)
- SERPINB4 (serpin family B member 4)
- RAI14 (retinoic acid induced 14)
- TNS3 (tensin 3)
- HDLBP (high density lipoprotein binding protein)
- SEMA3C (semaphorin 3C)
- ARHGAP32 (Rho GTPase activating protein 32)
- SYTL2 (synaptotagmin like 2)
- TMEM165 (transmembrane protein 165)
- DENND1A (DENN domain containing 1A)
- INPP4B (inositol polyphosphate-4-phosphatase type II B)
- CXCL8 (C-X-C motif chemokine ligand 8)
- TMC5 (transmembrane channel like 5)
- SERPINB3 (serpin family B member 3)
- LDHA (lactate dehydrogenase A)
- ATP1B1 (ATPase Na+/K+ transporting subunit beta 1)
- TSC22D2 (TSC22 domain family member 2)
- ACTR2 (actin related protein 2)
- TRAPPC9 (trafficking protein particle complex subunit 9)
- RAB22A (RAB22A, member RAS oncogene family)
- SLMAP (sarcolemma associated protein)
- SAMD5 (sterile alpha motif domain containing 5)
- IPO7 (importin 7)
- SOD2 (superoxide dismutase 2)
- GPCPD1 (glycerophosphocholine phosphodiesterase 1)
- DLG1 (discs large MAGUK scaffold protein 1)
- APP (amyloid beta precursor protein)
- DUSP4 (dual specificity phosphatase 4)
- SDC4 (syndecan 4)
- KRT18 (keratin 18)
- MIPOL1 (mirror-image polydactyly 1)
- FTH1 (ferritin heavy chain 1)
- DST (dystonin)
- IQGAP1 (IQ motif containing GTPase activating protein 1)
- TUBB (tubulin beta class I)
- PGK1 (phosphoglycerate kinase 1)
- ZNF217 (zinc finger protein 217)
- PARD3 (par-3 family cell polarity regulator)
- TMTC2 (transmembrane O-mannosyltransferase targeting cadherins 2)
- MAP4 (microtubule associated protein 4)
- TES (testin LIM domain protein)
- NHS (NHS actin remodeling regulator)
